Organism: Homo sapiens
Source: Enrichr library Table Mining of CRISPR Studies
Set type: hits from tables of published CRISPR screens

Genes (26):
- TIAM1 (TIAM Rac1 associated GEF 1)
- ADSS2 (adenylosuccinate synthase 2)
- LRP10 (LDL receptor related protein 10)
- XBP1 (X-box binding protein 1)
- MTMR4 (myotubularin related protein 4)
- SPRED1 (sprouty related EVH1 domain containing 1)
- ATP2C1 (ATPase secretory pathway Ca2+ transporting 1)
- MGAT5 (alpha-1,6-mannosylglycoprotein 6-beta-N-acetylglucosaminyltransferase)
- CLCN5 (Cl-/H+ antiporter 5)
- DNAAF9 (dynein axonemal assembly factor 9)
- PTPN12 (protein tyrosine phosphatase non-receptor type 12)
- LONP2 (lon peptidase 2, peroxisomal)
- FANCC (FA complementation group C)
- SCN9A (sodium voltage-gated channel alpha subunit 9)
- ADGRA3 (adhesion G protein-coupled receptor A3)
- RCN2 (reticulocalbin 2)
- ATP2B2 (ATPase plasma membrane Ca2+ transporting 2)
- CNTFR (ciliary neurotrophic factor receptor)
- ADRA1A (adrenoceptor alpha 1A)
- MCC (MCC regulator of Wnt signaling pathway)
- TPRG1 (tumor protein p63 regulated 1)
- FAM222B (family with sequence similarity 222 member B)
- ZNF292 (zinc finger protein 292)
- VLDLR (very low density lipoprotein receptor)
- TMEM165 (transmembrane protein 165)
- PIP4P2 (phosphatidylinositol-4,5-bisphosphate 4-phosphatase 2)

Set: Mirna trends opposite intrahepatic healthy, PMC5367350 (Table2)
Study: PMC5367350
